Organism: Mus musculus
Source: Enrichr library Drug Perturbations from GEO 2014
Set type: genes differentially expressed after treatment with a drug or compound
Resource: http://www.ncbi.nlm.nih.gov/geo/

Up-regulated or higher (116):
- 011D05_RETINOBLASTOMA-LIKE 2
- 014D12_DNA SEGMENT
- 015A03
- 022F03
- 022K01
- 031F14
- 032A17_TROPOMYOSIN 3
- 032I15
- Abhd4 (abhydrolase domain containing 4)
- Ccr9 (C-C motif chemokine receptor 9)
- Actb (actin, beta)
- Actg1 (actin, gamma, cytoplasmic 1)
- Adgre1 (adhesion G protein-coupled receptor E1)
- Adora2a (adenosine A2a receptor)
- Amotl2 (angiomotin-like 2)
- Ankrd33b (ankyrin repeat domain 33B)
- Antxr2 (anthrax toxin receptor 2)
- Anxa4 (annexin A4)
- App (amyloid beta precursor protein)
- Bglap (bone gamma carboxyglutamate protein)
- Btf3l4 (basic transcription factor 3-like 4)
- C1qb (complement component 1, q subcomponent, beta polypeptide)
- C1qtnf6 (C1q and tumor necrosis factor related protein 6)
- Ccdc91 (coiled-coil domain containing 91)
- Ccndbp1 (cyclin D-type binding-protein 1)
- Cd22 (CD22 antigen)
- Cd53 (CD53 antigen)
- Clca1 (chloride channel accessory 1)
- Cmtm6 (CKLF-like MARVEL transmembrane domain containing 6)
- Comp (cartilage oligomeric matrix protein)
- Csf3r (colony stimulating factor 3 receptor)
- Cyp4f18 (cytochrome P450, family 4, subfamily f, polypeptide 18)
- Daw1 (dynein assembly factor with WDR repeat domains 1)
- Dazap2 (DAZ associated protein 2)
- Dcaf12 (DDB1 and CUL4 associated factor 12)
- Ddit4 (DNA-damage-inducible transcript 4)
- Dus4l (dihydrouridine synthase 4 like)
- Epsti1 (epithelial stromal interaction 1)
- Fam131b (family with sequence similarity 131, member B)
- Fap (fibroblast activation protein)
- Fgfbp3 (fibroblast growth factor binding protein 3)
- Fhl1 (four and a half LIM domains 1)
- Fibin (fin bud initiation factor homolog (zebrafish))
- Frmd4b (FERM domain containing 4B)
- Fuca1 (fucosidase, alpha-L- 1, tissue)
- Fut1 (fucosyltransferase 1)
- Fxyd6 (FXYD domain-containing ion transport regulator 6)
- G6pdx (glucose-6-phosphate dehydrogenase X-linked)
- H1f2 (H1.2 linker histone, cluster member)
- H2-Aa (histocompatibility 2, class II antigen A, alpha)
- H2-M9 (histocompatibility 2, M region locus 9)
- Hbb-bh1 (hemoglobin Z, beta-like embryonic chain)
- Hcls1 (hematopoietic cell specific Lyn substrate 1)
- Il17ra (interleukin 17 receptor A)
- Il1b (interleukin 1 beta)
- Iqgap1 (IQ motif containing GTPase activating protein 1)
- Itm2a (integral membrane protein 2A)
- Kcnb1 (potassium voltage gated channel, Shab-related subfamily, member 1)
- Klk11 (kallikrein related-peptidase 11)
- Klk1b5 (kallikrein 1-related peptidase b5)
- Lce1a1 (late cornified envelope 1A1)
- Lrg1 (leucine-rich alpha-2-glycoprotein 1)
- Mbl1 (mannose-binding lectin (protein A) 1)
- Msl1 (male specific lethal 1)
- Mtif3 (mitochondrial translational initiation factor 3)
- Mustn1 (musculoskeletal, embryonic nuclear protein 1)
- Oasl2 (2'-5' oligoadenylate synthetase-like 2)
- Or8g37 (olfactory receptor family 8 subfamily G member 37)
- Paqr4 (progestin and adipoQ receptor family member IV)
- Pdcd4 (programmed cell death 4)
- Pdia3 (protein disulfide isomerase associated 3)
- Pi16 (peptidase inhibitor 16)
- Pidd1 (p53 induced death domain protein 1)
- Pinx1 (PIN2/TERF1 interacting, telomerase inhibitor 1)
- Pkdrej (polycystin (PKD) family receptor for egg jelly)
- Pla2g7 (phospholipase A2, group VII (platelet-activating factor acetylhydrolase, plasma))
- Plek (pleckstrin)
- Rab31 (RAB31, member RAS oncogene family)
- Rbm18 (RNA binding motif protein 18)
- RIKEN:D530014G21
- RIKENA07
- RIKENB16
- RIKENB19
- RIKEND10
- RIKENE05
- RIKENE07
- RIKENE17
- RIKENF24
- RIKENK21
- RIKENL11
- RIKENO17
- Riok3 (RIO kinase 3)
- Rnf11 (ring finger protein 11)
- Rnf32 (ring finger protein 32)
- Rpsa (ribosomal protein SA)
- S1pr2 (sphingosine-1-phosphate receptor 2)
- Sardh (sarcosine dehydrogenase)
- Sec31a (SEC31 homolog A, COPII coat complex component)
- Sema4d (sema domain, immunoglobulin domain (Ig), transmembrane domain (TM) and short cytoplasmic domain, (semaphorin) 4D)
- Serpina1a (serine (or cysteine) peptidase inhibitor, clade A, member 1A)
- Shisa5 (shisa family member 5)
- Slc37a2 (solute carrier family 37 (glycerol-3-phosphate transporter), member 2)
- Slc40a1 (solute carrier family 40 (iron-regulated transporter), member 1)
- Smox (spermine oxidase)
- Speer1h (spermatogenesis associated glutamate (E)-rich protein 1H)
- Stimate (STIM activating enhancer)
- Sult2b1 (sulfotransferase family, cytosolic, 2B, member 1)
- Syt9 (synaptotagmin IX)
- Tmem176a (transmembrane protein 176A)
- Triobp (TRIO and F-actin binding protein)
- Txnip (thioredoxin interacting protein)
- Ube2l6 (ubiquitin-conjugating enzyme E2L 6)
- Ube2r2 (ubiquitin-conjugating enzyme E2R 2)
- Ucp2 (uncoupling protein 2 (mitochondrial, proton carrier))
- Vav2 (vav guanine nucleotide exchange factor 2)
- Ypel3 (yippee like 3)

Down-regulated or lower (114):
001P13 011J11 020I01 022B17 024E17 025B20 025M18 031N12 2300009A05Rik Aco1 Actn2 Anapc16 Anp32b Arsb Atp5f1c Atp5f1d Atp5mc2 Bacc1 BC003965 Bccip Btnl10 C1galt1c1 Calm1 Camsap3 Cdc42ep3
Cdk1 Cenpk Cklf Cks2 Cngb3 Cnn3 Cox5a Cox6a1 Cox6b1 Cox8a Cyc1 Ddt Defb11 Dek Depdc1a Dhx36 Dpm3 Dut Ect2 Eif3k Ero1a Esco2 F13a1 Fcho1 Gin1
Gng5 Gpx1 Gulp1 H2ax Hint1 Hmgb3 Hnrnpr Iigp1 Krt84 Krtcap2 Lsm4 Lypd5 Mc4r Med28 Mrpl18 Ms4a6b Naa38 Ndufa5 Ndufb2 Ndufb4 Ndufc2 Ndufs7 Ndufv2 Nrarp Nudt21
Nup37 Park7 Pcbd2 Pcdh8 Pcna Pgam1 Plac8 Prdx4 Psip1 Psmb10 Psmb6 RIKENB09 RIKENB14 RIKENG08 RIKENJ17 RIKENN01 Rnf6 Rpa3 Rpl13a Rpl39 Rps14 Rps27a Sarnp Sec11c Slc1a5
Slc22a21 Smc4 Spcs1 Srsf2 Sumo1 Tmem14c Tmem216 Tnfsf13 Tomm20 Tomm6 Ube2v2 Vpreb3 Wdr31 Zbtb18

Gene list: cyclophosphamide mus musculus gpl13209 gds4003 chdir
Study: GDS4003
